# IKBKE_knockdown_97_GSE27869

Organism: Homo sapiens
Source: Enrichr library Kinase Perturbations from GEO
Set type: genes differentially expressed after knockdown, knockout, mutation or overexpression of the named gene
Resource: http://www.ncbi.nlm.nih.gov/geo/

Up-regulated or higher (300):
AAGAB, ABHD14B, ABHD5, ABI2, ACADSB, ACOT8, ACP3, ACVR1B, ADA, ADSL, AEBP1, AEN, AFG2B, AGK, AGPAT3, AKAP11, AKT1S1, ALDH4A1, ALG2, AMOTL2, ANKRD12, APBB2, APPL2, ARFRP1, ARHGAP24,
ARHGEF15, ARHGEF19, ARL6IP5, ARSK, ART5, ASB3, ATG4D, ATP1A1, AXIN2, B4GALT3, BAK1, BCAN, BEST2, BFAR, BRAP, BTBD10, C1orf115, C1QBP, C1QTNF6, C8orf76, CAMK2D, CAPZA1, CASP9, CCDC71L, CDKN2D,
CDR2L, CDYL, CEP89, CGN, CIAO2A, CIAPIN1, CMC2, COL8A2, COPZ1, COQ10A, COX7B, CRYZL1, CSNK1E, CTNNA3, CZIB, DAP3, DBI, DBT, DCK, DDX49, DDX54, DELE1, DESI1, DGLUCY, DLL4,
DMAC2, DNAAF5, DNAJC3, DNAJC7, DNTTIP1, DPM1, EEF1AKMT1, EEF1AKMT3, ELFN2, EMC7, EML2, ENO2, EPHA2, ERCC3, ERG28, ESS2, ETNK2, F9, FAM199X, FAM81A, FBXW8, FEZ2, FGD5-AS1, FRMD5, GARRE1,
GLRX5, GNA12, GNB5, GPN3, GPSM1, GSPT2, GTF2E2, GTF2H3, GTPBP8, HBEGF, HEBP1, HES1, HIBCH, HMCES, IGF2BP1, IL17RD, ITPR1, KANK2, KATNAL1, KCTD15, KCTD5, KIAA1328, KIF3C, KIN, KLHL3,
KLHL42, KPNA5, KRTAP4-12, LAMTOR2, LDHB, LGALSL, LIG3, LMNA, LRRC42, LRRC59, LSM1, LUC7L2, MALSU1, MANBAL, MAPK11, MAPK13, MARK4, MBD1, MBTPS2, ME3, MGST2, MLEC, MRPL13, MRPL46, MRPL9,
MSRB3, MTF1, MTX2, NCBP2AS2, NDRG1, NDRG3, NDUFAB1, NDUFB5, NEK6, NELFE, NKIRAS2, NOL4L, NOP10, NOP16, NPAS2, NSD2, NUDCD3, OR10H3, OR9I1, OXSM, PAGR1, PAICS, PARK7, PCP4, PDE4C,
PDIA3, PEF1, PELI1, PEX3, PGR, PGS1, PHF1, PI4K2A, PIK3CG, PIP4P2, PJA1, PLAT, PLXNA1, PNMA1, POFUT1, POLR2M, POLR3D, PPFIA1, PPP1R26, PPP1R3B, PPP6R3, PPTC7, PRR3, PSMD11, PTPN9,
PTPRA, PTTG1, PUF60, PWP2, PYROXD2, RAB11FIP1, RAB2B, RABGAP1L, RAD54B, RANBP17, RAP1A, RAPH1, RASSF4, RECQL5, RETREG2, RNF121, RNF44, RPL38, RRAS2, RSBN1, S100A2, SEC61G, SELENOS, SEMA4C, SERBP1,
SH3KBP1, SHCBP1, SHROOM2, SLBP, SLC23A2, SLC25A3, SLC2A3, SLC35G2, SLC5A4, SLC61A1, SLC9A1, SMIM7, SNRNP25, SNX19, SPEF2, SPRING1, SPRYD3, SPTSSA, SRP72, SS18L2, SSR1, STAT5B, STX7, SURF4, SYP,
TAF6L, TAL2, TDG, TEDC1, TENT4B, TERF2IP, THEM4, TIMM50, TLNRD1, TM2D1, TM2D2, TMEM156, TMEM185B, TMEM230, TMEM237, TMEM38B, TMEM41B, TNFSF4, TONSL, TPST2, TRANK1, TRAPPC2, TRIP10, TSNAX, TXNDC15,
UBE2H, UBE2N, UBE2Q1, UBE2R2, UBE2T, UCHL3, UROS, USP37, USP4, VAPA, VASP, VMA12, VPS13C, VPS26C, VPS35, WNT9A, ZBTB1, ZC3H7B, ZDHHC18, ZFYVE9, ZMYND8, ZNF184, ZNF277, ZNF397, ZNF512

Down-regulated or lower (300):
ABI1, AHSA1, AIDA, AKAP1, AKAP8, AKIRIN2, ANAPC1, ANKRD13A, ANXA11, APBA1, APBA3, APOC4, AQP3, ARFGAP3, ARHGAP10, ARHGEF10, ARIH2, ASF1A, ATG9A, ATP5MG, ATP6V1G1, ATP7B, ATRX, B4GALT5, BABAM2,
BAG5, BCAP29, BCKDK, BCORL1, BCR, BNIP2, C19orf12, CA11, CAV2, CCT6A, CDC42, CDCA4, CDH5, CETN2, CFAP20, CHMP1A, CHMP1B, CHPT1, CISD2, CLRN1, CLTC, CMTM7, CNOT2, CNST, COQ10B,
CPNE8, CPSF4, CREB5, CREBL2, CSRNP1, CTR9, CYRIB, CYSTM1, CYTH1, DCTD, DCUN1D3, DGCR8, DHFR, DNAJB2, DNAJC24, DNAL1, DRAM1, DUSP11, DYM, ECSCR, EI24, EID2, ELP4, EMC10, EMP2,
ENKD1, ERICH1, EZR, F8A1, FAABTP, FASTKD1, FBXO22, FBXO34, FHIP1B, FHIP2B, FKBP4, FNTA, FNTB, FOXO3, FPGS, GATB, GCN1, GGA2, GINS2, GLA, GPHN, GPR107, GPR108, GPR52, GRIPAP1,
GTF2E1, GTPBP3, HEXIM1, HMGXB4, HPS1, HSDL1, HSPA8, HSPB8, HTR3B, IDNK, IDS, IFT22, IFT70A, IGHMBP2, IKBKE, IMPDH1, INPP5K, INTS3, INTS4, IP6K2, IQGAP1, ITGAE, ITPA, KAT6A, KDM2B,
KTI12, LAMP3, LAMTOR3, LOC389906, LRPAP1, MAEA, MALT1, MAP1LC3B, MAP4K2, MAP4K4, MCAT, MCM3, MDH2, MED14, MEMO1, METTL17, MFNG, MGAT4B, MMD, MOB1B, MON1A, MORF4L2, MRPL10, MRPL22, MRPL45,
MRPS10, MRPS23, MSL3, MTF2, MYO19, NAE1, NDUFA12, NDUFA6, NDUFB2, NEDD4, NFIB, NFKB1, NFX1, NMT2, NUFIP2, OR7G3, ORC4, OTUD4, PARVG, PBX3, PDIA5, PDS5B, PELO, PHF20L1, PIGB,
PIK3C2A, PITHD1, PLA2G15, PLPP6, PLS3, POMGNT2, PON2, POP1, PORCN, PPP1R18, PPP2R3C, PRC1, PRDX3, PRKCD, PRKX, PRMT1, PRORP, PROSER1, PSMA5, PTEN, RAB5A, RAB8A, RAD51D, RAN, RAPGEF2,
RB1CC1, RBM23, RBPJ, RDH13, RFX5, RHOG, RNF14, RNPEPL1, RO60, RPL41, RPP14, RPP21, RPRD1B, RPS27, RPS6KC1, RUBCN, SAMD14, SARS1, SCN8A, SEPTIN1, SETD7, SFXN1, SGCB, SGTA, SH3BGRL2,
SHC2, SIAH2, SLC15A4, SLC16A2, SLC25A12, SLC25A13, SLC25A32, SLC35D2, SLC8B1, SMCHD1, SMN1, SNW1, SPCS1, SPIN1, SPIN2A, SPR, SRD5A3, SRXN1, SSU72, ST6GALNAC3, STEAP3, STK32B, STK40, STX6, SWAP70,
TAOK3, TASP1, TBC1D22A, TBCK, TBL1X, TFAP2A-AS1, TIGAR, TK1, TMEM177, TMUB2, TNPO3, TOMM7, TRIM39, TRIT1, TSPAN14, TUBAL3, TUT1, TWNK, UBAC1, UBE2D4, UBL3, UCHL1, UMAD1, USB1, USP31,
USP6NL, UXT, VAMP4, VANGL1, VCPIP1, VPS26A, VRK3, WDR26, WDR73, WIPI1, WSB2, YLPM1, YWHAQ, ZBTB20, ZBTB45, ZFP91, ZMYM4, ZNF207, ZNF230, ZNF25, ZNF395, ZNF563, ZNF689, ZXDB, ZYG11B

Study: GSE27869
